Abamectin-10 mg/kg in Water-Rat-Liver-1d
Rattus norvegicus, Enrichr library DrugMatrix

Set type: genes differentially expressed in rat or human cells and tissues after a compound
Resource: https://ntp.niehs.nih.gov/drugmatrix/

Up-regulated or higher (311):
Abat, Abcb11, Abcb6, Abhd2, Acads, Acadvl, Acly, Acy1, Adh1c, Adora3, Adsl, Agt, Ahcy, Akap17a, Akr1a1, Alad, Alas2, Alkbh3, Amfr, Anapc5, Ang, Ap2m1, Apcs, Apoa1, Apoa2,
Apoa5, Apoe, As3mt, Asb8, Asgr1, Aspg, Atp13a1, Atp1b1, Atp5f1a, Atp5f1c, Atp5mc1, Atp5mc3, Atp5mf, Atp5po, Atp9b, Bach1, Bckdhb, Bnip3l, C1qa, C2, C3, C4bpb, C5h1orf50, C7h8orf82, Ca5a,
Cbs, Cd74, Cdh17, Cdip1, Cdv3l1, Cfap20, Cfl1, Chchd3, Chdh, Churc1, Cisd3, Clta, Cope, Cops2, Cops4, Cops6, Copz1, Cox19, Cox7b, Cpn1, Csad, Ctsf, Ctsl, Cuta, Cxcl1,
Cyp2c6, Cyp7a1, Dcxr, Dgat2, Diaph1, Dnajc15, Dnpep, Dusp11, Dync1li2, Dynll2, Eef1b2, Eef1g, Eef2, Eif3g, Eif3h, Eif4a1, Emc3, Enpp3, Ephx2, Etf1, Etfb, Ethe1, Exosc5, F10, Fabp1,
Fads2, Fahd2a, Fam162a, Fasn, Fbxw5, Fcgrt, Fcna, Fetub, Flna, Ftcd, Fth1, Fuca1, Furin, Gabarap, Gbe1, Gcgr, Gchfr, Gck, Gckr, Glod5, Glrx3, Glul, Gnmt, Gpat4, Grhpr,
Gstp1, Haao, Hexa, Hmgn1, Hnrnpm, Hp, Hrg, Hsd17b10, HSD3B, Il6r, Inhbe, Ip6k1, Irak1, Isca2, Itih3, Itih4, Itpa, Ivd, Jtb, Kars1, Khk, Klf9, Kmo, Lamtor4, Laptm4b,
Ldhal1, Lhpp, Lipc, Lman1, LOC679725, Macrod1, Man2c1, Map2k5, Mbl1, Memo1, Mif, Mpnd, Mpp1, Mpst, Mrpl16, Mrpl27, Mrpl30, Mrps35, Mtarc2, Mtdh, Mxd4, Naxd, Ndufa3, Ndufa5, Ndufb7,
Ndufb8, Ndufs2, Ndufs6, Ndufs7, Nfib, Ninj1, Nlgn2, Nme2, Nomo1, Nop53, Nptxr, Nr1h3, Nr1i2, Ntmt1, Nupr1, Os9, Osgin1, Papss2, Park7, Pbld1, Pccb, Pecr, Pemt, Pgcka1, Phpt1,
Pigr, Pitpnb, Pkdcc, Pkp2, Plbd2, Plcg1, Plpp3, Pmpca, Pc, Popdc2, Ppcs, Ppdpf, Ppp2cb, Proc, Prodh2, Prph, Psenen, Psma4, Psmb4, Psmb7, Psmc2, Psmd2, Psmd4, Pts, Pxmp2,
Pxmp4, Rack1, Ran, Rbbp7, Rbis, Rbp1, Reep6, Rfc1, RGD1561181, RGD1563521, RGD1564906, Rnase4, Rnaset2, Rpl12, Rpl29, Rpl32, Rpl35a, Rpl39, Rps11, Rps15, Rps17, Rps19, Rps20, Rps3a, Rps5,
Rps6, Rps7-ps20, Rps8, Rpsa, Rtcb, Sars1, Scarb1, Sdc2, Sdf4, Sdhb, Selenbp1, Selenoi, Serpina10, Serpina11, Serping1, Sertad1, Slc22a1, Slc22a18, Slc22a7, Slc39a4, Smad5, Smap2, Sod1, Son, Sparc,
Spp2, St3gal6, Stac3, Stard10, Stmn1, Stx5, Sult1a1, Tacr1, Tagln2, Tcp1, Tgoln2, Timm10, Timm13, Tln1, Tmed9, Tmem150a, Tmem214, Tpt1, Trak1, Trappc1, Tsku, Tspan31, Tubb4b, Ube2g2, Ubl3,
Upb1, Uqcrh, Urod, Use1, Vdac3, Vim, Vtn, Wbp1l, Xylb, Yars1, Zfand6

Down-regulated or lower (289):
Abhd14b, Abhd8, Abi1, Acaa1b, Acaa2, Acadm, Acox1, Acsl1, Acsl4, Adi1, Adtrp, Auh, Akr1c14, Akr1d1, Alb, Aldh3a2, Amacr, Asic3, Tat, Atp5mc2, Atp5pb, Atp6ap2, Azgp1, Baat, Bcap31,
Bet1, Bkgd, Bri3, Bsg, Bzw1, C18h18orf32, C1h11orf58, C4bpa, C9, Ca3, Canx, Cbr4, Ccdc47, Ccl6, Cd302, Cdc42, Cdc50a, Cdh1, Cdo1, Ceacam9, Ces1c, CES5, Cfi, Cisd1, Clpx,
Cmbl, Cmpk1, Coa5, Comt, Copa, Cox5a, Cp, Cpb2, Cpeb4, Creg1, Creld2, Crot, Cstb, Cth, Ctsc, Cxxc5, Cyb5a, Cycs, Cyp1a2, Cyp2a2, Cyp2c11, Cyp2c22, Cyp2e1, Cyp3a18, Cyp3a23-3a1,
Cyp4f6, Cyp51, Degs1, Depp1, Dhtkd1, Dio1, Uox, Dpyd, Dstn, Echs1, Ehhadh, Enpep, Enpp2, Ephx1, Esd, Fabp7, Fads1, Fbp1, Fgb, Fndc3a, G0s2, G6pc1, Gc, Gdi2, Gemin6,
Gfm1, Ghdc, Glyatl2, Gnpnat1, Golga7, Gpha2, Gsta2, Gstm1, Gsta3, Gstt3, Hacd2, Hacl1, Hadh, Hadhb, Hao2, Hibadh, Higd2a, Hnrnpk, Hprt1, Hsbp1, Hsd3b7, Hspb8, Hspe1, Ibsp, Id3, Idi1,
Inpp5b, Insig2, Ipo7, Itm2c, Ivns1abp, Katnbl1, Kcna2, Kdelr2, Pnp, Kmt2b, Kynu, Lamp2, Lamtor1, Lamtor2, LOC120101643, LOC685548, Lrp1, Lypla2, Mal2, Manba, Manf, Marchf6, Mat2b, Mcee, Mgst1,
Mpc1, Mrfap1, Mrpl53, Mrps5, Mrps7, Msmo1, Mtarc1, Mtch2, Nae1, Napa, Ndufb11, Nedd4, Nek7, Nfe2l2, Nipsnap1, Nipsnap3a, Nit2, Nme1, Npm1, Nr1h4, Nsdhl, Orm1, Otc, P4hb, Pabir1,
Pcbp1, Pck1, Pdia3, Pdia4, Perp, Pfdn5, Pgap6, Pgrmc1, Phb2, Plg, Pnpt1, Pnrc1, Pnrc2, Pole4, Polr2g, Pon1, Ppa1, Ppp2r1b, Prdx1, Prdx4, Prkd3, Psma1, Psma6, Psmb3, Psmd6,
Pttg1ip, Rab11a, Rarres2, Rcl1, Retsat, RGD1565157, RGD1565889, Rheb, Rmnd5a, Rnf139, Rnf5, Rnls, Rpl10, Rpl23, Rrp7a, Sar1b, Sc5d, Sccpdh, Sdcbp, Sdf2l1, Sec11a, Sec22b, Selenof, Selenop, Serp1,
Serpina3m, Serpind1, Serpini2, Shmt2, Sigmar1, Slc10a1, Slc16a1, Slc19a2, Slc27a2, Slc2a2, Slc37a4, Slc40a1, Slc66a2, Slco1a1, Smim14, Snx3, Sod2, Spcs3, Sptbn1, Srd5a1, Srsf11, Srsf5, Stau1, Stradb, Stt3b,
Sub1, SULT1C1, Sult1e1, Sult2a1, Swi5, Tfrc, Timm23, Tln2, Tm4sf4, Tm9sf2, Tmbim6, Tmed2, Tmed7, Tmem14c, Tmem205, Tmem256, Tmem50a, Tmpo, Tmt1a, Tram1, Trnt1, Tsc22d1, Tspan12, Ttn, Txn1,
Txnip, Ugp2, Ugt2b15, Uqcrc2, Uso1, Usp5, Vamp4, Vps29, Vps51, Wbp2, Ythdf3, Zfp36l1, Znrf1
